Organism: Homo sapiens
Source: CM4AI KOLF21J CRISPRi Gene Perturbation Atlas, Harmonizome

Up-regulated genes (256):
ABCB1, ABCG8, ABI2, ADRA2A, AKTIP, ALDH1A1, ALLC, ALOX12B, AMER3, ANGPTL3, ANGPTL7, ANKRD31, AQP11, AQP3, ARL6IP4, ARSJ, ATP6V0D2, ATXN7L3, B3GNT8, BAHCC1, BDKRB1, BMP1, BRI3BP, BRINP3, BTG4,
C3orf80, C6orf118, CACNA1G, CALD1, CCR6, CEACAM21, CFAP91, CHAD, CHCT1, CHTF8, CIBAR2, CIROZ, CLNK, CNNM2, CNTFR, CNTN2, COL8A1, CPVL, CR1L, CTAGE9, CYP4B1, DAW1, DCST1, DEFB135, DES,
DIPK1C, DLX4, DNAAF8, DNAJC12, DPH1, DRC1, EHD2, EIF3CL, EPPIN, ERAS, FBXL7, FEN1, GAB3, GGN, GLT1D1, GMDS, GOLGA6C, GOLGA8K, GP1BB, GPAT3, GPR61, GPR78, GPRASP3, GTSF1, GUCD1,
H1-8, H3C3, H4C12, HCRT, HGD, HIC1, HKDC1, HMGB4, HTR6, IFT56, IL17D, INCA1, ISM1, ITGA10, ITGAL, JSRP1, KCNA7, KCND2, KLF4, KLHDC8A, KLHL6, KLK4, LECT2, LEKR1, LGR6,
LHX1, LHX6, LOC122526780, LRRN4, LRRTM1, LRRTM4, LRTM3, LTBP2, LZTS2, MAGEC3, MAMDC4, MANEA, MAP1LC3C, MB, MED10, MEIKIN, MEOX1, MLANA, MROH6, MRPS18B, MYBPC3, MYH10, MYO1D, MYO5C, MZB1,
NCAM2, NDST4, NEURL2, NFE2L1, NGF, NHLH1, NID1, NIPSNAP3B, NKPD1, NOS1AP, NOTCH2NLB, NOTO, NPIPB9, NRG1, NXPH3, OR2A5, OR52N5, OTUB1, OTX1, OVCH1, PANK3, PARVG, PAX3, PAX6, PAX7,
PAX8, PCDH20, PCDHA1, PDGFB, PDILT, PDZK1, PDZRN4, PFAS, PIEZO2, PIK3C2G, PIRT, PLCE1, PLET1, PLGLB1, PM20D2, POMC, PRELP, PRR30, PRSS55, PTPRB, QRFP, R3HDML, RAD51AP2, RDH16, REEP1,
RMDN1, RNF39, ROM1, RPS18, RS1, SCNN1D, SCRT2, SEC14L6, SERPINB2, SLC22A13, SLC34A2, SLC38A9, SLC4A9, SLC6A17, SLC6A2, SLFN13, SLIT2, SMIM36, SMLR1, SMPD3, SMTNL1, SNAPC4, SORD, SOX30, SPATA22,
SPATA45, SPINK14, SPINK8, SPNS2, SPOCK2, SSBP1, STEAP4, STRC, STYXL2, SUGP1, SUPT20H, SV2B, TAFA5, TAS1R1, TBP, TERB1, TG, THRAP3, THSD1, TM6SF2, TMEM179, TMEM86A, TMIE, TMPRSS12, TMSB4X,
TOP6BL, TPPP, TRABD, TRAPPC13, TSGA13, TWIST2, UBA7, UBFD1, UPK2, UQCC5, USP26, VENTX, VSTM2L, WASHC4, WDR64, WFDC1, WFDC11, WFDC6, XPNPEP2, ZFAND2B, ZFP57, ZGLP1, ZNF324B, ZNF398, ZNF510,
ZNF541, ZNF572, ZNF616, ZNF804B, ZNF835, ZNF853

Silenced gene: NAGPA
